Organism: Homo sapiens
Source: PROGENy, expression response to pathway perturbation

Most responsive genes, best first:
1. Up: TMPRSS2, NKX3-1, MBOAT2, KLK2, SARG, SLC38A4, MTMR9, ZBTB16, KCNN2, ADAM7, ABCC4, MYBPC1, EAF2, KLK3, OTULINL, PEX10, SNAI2, CAMKK2, BMPR1B, F5, LIFR, MAK, GNMT, MPC2, CTNNA2, CLDN8, LRRFIP2, LPAR3, SLC15A2, ELL2, IGF1R, DNM1L, LRIG1, KCNMA1, NPPC, ELK4, MRPS18A, CBLL1, AFF3, SGK1, STK39, PMEPA1, MALT1, CROT, PGC, STEAP4, NSMAF, MAF, DHCR24, FRK, CENPN, SORD, IQGAP2, MPHOSPH9, CHRNA2, KLF15, ACSL3, TPD52, SPDEF, FZD5, CSGALNACT1, DNASE2B, PHF8, ARHGEF26, UAP1, ECI2, ADPRM, GRHL2, ENDOD1, NCAPD3, AZGP1, IGF1, PDE9A, PPP2CB, RAB3B, SEC14L2, PSMD8, UBE2J1, PAK1IP1, SELENOP, TRPM8, SCAP, MCCC2, NNMT, GREB1, ABHD2, PNLIP, MAPK6, TNFAIP8, MPZL1, ZBTB10, RAB27A, AKAP5, KLK15, TRIM36, ORC5, PLA2G5, CHKA, ABCC1, PPP1CB, HEBP2, OLA1, TENM1, INPP4B, RARB, SLC43A1, PPFIBP2, PCTP, IRS2, FECH, SOCS2, MYCBP2, SLC35F2, ATP1A1, SEC24D, PTPN21, KCND2, FICD, ZNF613, PFKFB2, TIPARP, CNGB3, SLC16A6, ATMIN, SPRYD7, NEDD4L, DBI, MAP9, DNAJB9, LIN7B, PRKCH, LONRF1, NT5DC3, WNT7B, FAM110B, TUT7, HPGD, CPEB3, CARTPT, TEX2, MTOR, ACSM1, DCAF6, BBX, LCP1, SLC19A2, DEGS1, STK17B, SEC24B, ACACA, SSR1, PARVA, GNAI1, PNMA1, GCFC2, GUCY1A1, ARHGAP6, APPBP2, TNFRSF10B, BCAP29, SERP1, EHF, ZNF350, CNKSR2, CHPT1, CYTH1, MTMR2, HSD17B11, SPOCK1, PRR15L, GMPPA, ANKH, WDR44, MAP7D1, ERP44, KDELR2, LYVE1, KLF5, ERN1, NDRG1, ATP11B, CREB3L2, HERPUD1, NAT1, SRP19, SYNJ1, GHR, HIPK2, TAOK3, BMPR1A, PRKCA, ZFHX3, NPC1, PRDX6, IL1R1, EPB41L4B, GORASP2, TMEM47, CDC42EP3, ERGIC2, SC5D, SAP30, REPS2, RREB1, LRCH1, THRB, SMPD2, CLGN, PGM3, ACAD8, NKX3-2, SASH1, IFT57, KCTD3, PTRH2, PPFIBP1, SLCO2A1, CYP11A1, SH3D21, SH3BGRL, CMC2, NFKBIA, GLRX2, RLN1, TMEM39A, VCL, RNF2, ELOVL2, ATXN2, UBE2E1, ALDH1A3, UBE2D1, CNTNAP2, SPATA2, FADS2, NFIB, LAT2, GOLGA5, CRISP3, ADRA2A, FRYL, EDEM3, SSR3, LAMC1, GBF1, STYK1, ARHGAP1, SLC25A37, USO1, OSBP, DSC1, EXTL2, FKBP11, SPCS3, PIK3C2A, NANS, DYM, ZNF532, RNF14, WDR41, ABI3BP, KLHL36, MEAF6, CAB39L, DLG2, HUS1, KLHL29, POLR1F, DERL1, RNF41, ANGPT2, ZNF652, ZNF589, SEC24A, TRIM33, MAOA, NSDHL, MOGAT2, SSR2, ADPGK, CD2AP, CAP2, PDS5B, MICAL2, OSBPL8, TBC1D4, ITGAV, CSNK1G3, FBXW2, DNAJC10, TBC1D8, BBS4, ZBTB1, ABITRAM, LIMCH1, CALU, WWP1, TXLNGY, COPB1, MCPH1, IL20RA, PCNX2, ZFYVE16, PIGH, FDFT1, KMT5A, FAM107A, TRIM24, THUMPD1, MARCHF5, CCNK, TEK, DPP4, FASN, ACADL, HMGCR, CDC42BPA, TG, NTAQ1, CRYM, TMED10, SSX2IP
2. Down: OPRK1, SI, LRRC31, SLITRK3, CDK8, GPR63, TLL1, HOXC13, CTBP1, GRIK1, ACP3, TSPAN3, SYTL2, MYNN, FUT8, MANEA, GCG, TMEM38B, KALRN, COLEC12, DENND1B, TRIM45, GRB10, SNRK, SAYSD1, BARD1, GALNT10, CREBZF, MAN1A1, ST6GALNAC5, PITX1, MYRIP, MAPRE2, TULP4, TRPS1, EFCAB11, ZBTB43, INSL5, MID1, INTS8, DIO1, AMIGO2, TAPT1, TGM3, ZBBX, EFHC2, ABCG2, APOF, SPTLC3, LTN1, SLC12A6, CNGA1, BMERB1, MYLK, FZD3, MICU1, SERPINI1, LUZP2, HOXB13, ADGRV1, BCHE, PTBP2, RALB, DGKH, RNF43, CCDC93, RBFOX2, ADAM22, PKP4, LPCAT4, PLPPR1, NOVA1, DDX42, ABCG1, GPER1, PDSS2, GASK1B, MYH10, PLPP2, SLC20A2, COBL, PAK1, NDUFV1, RNFT2, TSPAN5, SEMA6A, CAMK1D, SLC44A1, STK3, PTPRR, UQCC1, PKNOX2, ABCA12, MANBA, MYT1, COL5A2, SLC5A1, PATZ1, MCTP1, MACIR, GARNL3, RNF34, HSPA1L, OSR2, HTATSF1, ABCA1, MTREX, POU2F3, ST3GAL1, RADX, RAP1B, DMRT1, COQ7, PRPF6, KIF5B, PIK3R3, AFG3L2, MECOM, GLE1, OSGEP, SART3, ANP32E, DNAAF11, CAND1, SCYL3, LGALS8, ENC1, SWAP70, WLS, ATP2B1, NEK1, HNRNPH1, REEP1, PELI2, COQ6, ADGRB2, EXTL3, LASP1, FLOT2, NCBP2, ATP8A1, RGS10, FFAR2, HFE, EVC, REXO2, PLA2G2A, TMEM131L, TDP1, M6PR, BAMBI, TMEM106C, KCNS3, KCNJ3, C1orf115, SRGAP3, HERC1, RGS17, RAP2B, BAZ1B, CTC1, MAGI1, HDAC1, NET1, TMEM132A, DEPTOR, TSPAN15, KDM5A, ATP6V1H, DCTN1, TSPAN9, SPINT2, TNFRSF21, NAB1, EHMT2, NONO, HNRNPM, R3HCC1L

Pathway: Androgen